Organism: Homo sapiens
Source: Harmonizome dataset LINCS L1000 CMAP Signatures of Differentially Expressed Genes for Small Molecules
Set type: small molecule perturbation
Association: gene-small molecule associations by differential expression of gene following small molecule perturbation
Measurement: gene expression by L1000 assay

Increased expression (34):
1060P11.3, ADD3, ARID5B, ARMCX2, CBLB, CD44, CDH11, CYBA, DCN, DDX3Y, DEFB1, EGR1, FCGR3B, FRS2, FZD7, GPX3, GULP1, IGF1R, KLF6, MYC, NEAT1, NPC1, PEG10, PROM1, RNASET2,
SOX4, STAP1, SULT1C2, TBX2, TCN1, TMEM45A, TUSC3, UCHL1, USP7

Decreased expression (44):
ALDH1A1, ANPEP, AUTS2, CA2, CCND2, CDC25A, CELSR2, COL4A5, COL4A6, CSTA, CXCL10, CXCL11, CXCL9, DDIT4, DHRS9, EPHX1, FHL1, GNG11, GSTA1, HSPA1A, HSPG2, IDO1, IGFBP2, KRT13, LAMA3,
LDHB, LMO2, MPZL2, MT1E, MT1F, MT1G, NKX3-1, PDE4B, PEX11A, PI3, PRKAR2B, RRS1, RTN1, SLC27A2, SLC30A1, SLC4A4, TNFSF10, TSPAN13, VAV3

Gene list: BRD-A45498368_WYE-125132_HS578T_3_h_0.04_um
